CPC006 HT29 6H-uk 356618-10.0
Homo sapiens, Enrichr library LINCS L1000 Chem Pert

Set type: genes differentially expressed after treatment with a drug or compound
Resource: https://clue.io/

Up-regulated or higher (5):
C5, TBC1D1, CCDC144A, ADH5, ANKRA2

Down-regulated or lower (1):
- DSG2 (desmoglein 2)
